# iproniazid-2125

Organism: Homo sapiens
Source: Harmonizome dataset CMAP Signatures of Differentially Expressed Genes for Small Molecules
Set type: small molecule perturbation
Association: gene-small molecule associations by differential expression of gene following small molecule perturbation
Measurement: gene expression by microarray

Increased expression (99):
- IKZF5 (IKAROS family zinc finger 5)
- OGA (O-GlcNAcase)
- GIT1 (GIT ArfGAP 1)
- STK11 (serine/threonine kinase 11)
- MUC3B (mucin 3B, cell surface associated)
- HOOK1 (hook microtubule tethering protein 1)
- KDM5A (lysine demethylase 5A)
- SPRED2 (sprouty related EVH1 domain containing 2)
- TBC1D30 (TBC1 domain family member 30)
- GABARAPL1 (GABA type A receptor associated protein like 1)
- USP27X (ubiquitin specific peptidase 27 X-linked)
- GAL3ST4 (galactose-3-O-sulfotransferase 4)
- GMEB1 (glucocorticoid modulatory element binding protein 1)
- GPD1 (glycerol-3-phosphate dehydrogenase 1)
- ZNF93 (zinc finger protein 93)
- FMOD (fibromodulin)
- ANGPTL2 (angiopoietin like 2)
- MRPS12 (mitochondrial ribosomal protein S12)
- TMPRSS15 (transmembrane serine protease 15)
- AHNAK (AHNAK nucleoprotein)
- APP (amyloid beta precursor protein)
- STX6 (syntaxin 6)
- CNTN5 (contactin 5)
- CYB561 (cytochrome b561)
- TMC7 (transmembrane channel like 7)
- USP12 (ubiquitin specific peptidase 12)
- BATF3 (basic leucine zipper ATF-like transcription factor 3)
- JUN (Jun proto-oncogene, AP-1 transcription factor subunit)
- PIGC (phosphatidylinositol glycan anchor biosynthesis class C)
- DNAJB12 (DnaJ heat shock protein family (Hsp40) member B12)
- CYP2A6 (cytochrome P450 family 2 subfamily A member 6)
- ZNF358 (zinc finger protein 358)
- IGF2BP3 (insulin like growth factor 2 mRNA binding protein 3)
- CPT1A (carnitine palmitoyltransferase 1A)
- RGS14 (regulator of G protein signaling 14)
- CDC25C (cell division cycle 25C)
- CD300A (CD300a molecule)
- RRN3P1 (RRN3 pseudogene 1)
- GRK5 (G protein-coupled receptor kinase 5)
- PKP3 (plakophilin 3)
- INCENP (inner centromere protein)
- FOS (Fos proto-oncogene, AP-1 transcription factor subunit)
- RBL2 (RB transcriptional corepressor like 2)
- PRRC2C (proline rich coiled-coil 2C)
- STK4 (serine/threonine kinase 4)
- PARM1 (prostate androgen-regulated mucin-like protein 1)
- APOE (apolipoprotein E)
- ZNF43 (zinc finger protein 43)
- NR5A2 (nuclear receptor subfamily 5 group A member 2)
- RCN3 (reticulocalbin 3)
- AKAP8L (A-kinase anchoring protein 8 like)
- TLR2 (toll like receptor 2)
- ALG12 (ALG12 alpha-1,6-mannosyltransferase)
- SYCP2 (synaptonemal complex protein 2)
- UBE2I (ubiquitin conjugating enzyme E2 I)
- SULT1A2 (sulfotransferase family 1A member 2)
- HSPA6 (heat shock protein family A (Hsp70) member 6)
- DCAF4 (DDB1 and CUL4 associated factor 4)
- ZNF428 (zinc finger protein 428)
- HOXC11 (homeobox C11)
- FOXN3 (forkhead box N3)
- JPT2 (Jupiter microtubule associated homolog 2)
- ZNF287 (zinc finger protein 287)
- TCTN1 (tectonic family member 1)
- DGCR11 (DiGeorge syndrome critical region gene 11)
- MGC12488
- MAP9 (microtubule associated protein 9)
- GRK2 (G protein-coupled receptor kinase 2)
- PXMP4 (peroxisomal membrane protein 4)
- BMP4 (bone morphogenetic protein 4)
- TRIM23 (tripartite motif containing 23)
- PLXND1 (plexin D1)
- MYL5 (myosin light chain 5)
- LDLRAD4 (low density lipoprotein receptor class A domain containing 4)
- POLL (DNA polymerase lambda)
- ZNF747 (zinc finger protein 747)
- MYH11 (myosin heavy chain 11)
- ADGRE2 (adhesion G protein-coupled receptor E2)
- PDGFA (platelet derived growth factor subunit A)
- PDE12 (phosphodiesterase 12)
- STX2 (syntaxin 2)
- VDR (vitamin D receptor)
- NR2F2 (nuclear receptor subfamily 2 group F member 2)
- SOX15 (SRY-box transcription factor 15)
- IFI6 (interferon alpha inducible protein 6)
- MMP14 (matrix metallopeptidase 14)
- LMF1 (lipase maturation factor 1)
- SPIN1 (spindlin 1)
- SCARB1 (scavenger receptor class B member 1)
- ATXN7L1 (ataxin 7 like 1)
- NFIC (nuclear factor I C)
- CNTNAP2 (contactin associated protein 2)
- EGFL7 (EGF like domain multiple 7)
- MAPK8 (mitogen-activated protein kinase 8)
- TNFSF15 (TNF superfamily member 15)
- PPP2R1B (protein phosphatase 2 scaffold subunit Abeta)
- HOXA11 (homeobox A11)
- PIN4 (peptidylprolyl cis/trans isomerase, NIMA-interacting 4)
- RGS17 (regulator of G protein signaling 17)

Decreased expression (97):
- MTHFSD (methenyltetrahydrofolate synthetase domain containing)
- CNNM1 (cyclin and CBS domain divalent metal cation transport mediator 1)
- MAP3K14 (mitogen-activated protein kinase kinase kinase 14)
- CEP85 (centrosomal protein 85)
- QSER1 (glutamine and serine rich 1)
- PRKX (protein kinase cAMP-dependent X-linked catalytic subunit)
- HIRA (histone cell cycle regulator)
- ZNF280D (zinc finger protein 280D)
- MICALL2 (MICAL like 2)
- VGLL3 (vestigial like family member 3)
- RBM14 (RNA binding motif protein 14)
- MACF1 (microtubule actin crosslinking factor 1)
- IL11RA (interleukin 11 receptor subunit alpha)
- AAAS (aladin WD repeat nucleoporin)
- DPY19L2P2 (DPY19L2 pseudogene 2)
- KIAA0232 (KIAA0232)
- SLC25A23 (solute carrier family 25 member 23)
- CLEC2B (C-type lectin domain family 2 member B)
- GNL1 (G protein nucleolar 1)
- RNPEPL1 (arginyl aminopeptidase like 1)
- ADCY6 (adenylate cyclase 6)
- KIAA0894
- SLC46A3 (solute carrier family 46 member 3)
- ZBTB39 (zinc finger and BTB domain containing 39)
- KCNN4 (potassium calcium-activated channel subfamily N member 4)
- ZNF671 (zinc finger protein 671)
- NBEAL2 (neurobeachin like 2)
- DGKD (diacylglycerol kinase delta)
- ITPKB (inositol-trisphosphate 3-kinase B)
- DNMT3B (DNA methyltransferase 3 beta)
- GUSBP3 (GUSB pseudogene 3)
- CNNM4 (cyclin and CBS domain divalent metal cation transport mediator 4)
- CDK3 (cyclin dependent kinase 3)
- HMOX1 (heme oxygenase 1)
- NUP62CL (nucleoporin 62 C-terminal like)
- ZC3H12A (zinc finger CCCH-type containing 12A)
- VPS33A (VPS33A core subunit of CORVET and HOPS complexes)
- TNKS2 (tankyrase 2)
- NXPE3 (neurexophilin and PC-esterase domain family member 3)
- LRIG2 (leucine rich repeats and immunoglobulin like domains 2)
- CLCN5 (Cl-/H+ antiporter 5)
- RABL6 (RAB, member RAS oncogene family like 6)
- COBL (cordon-bleu WH2 repeat protein)
- USP32 (ubiquitin specific peptidase 32)
- SAMD9 (sterile alpha motif domain containing 9)
- HHEX (hematopoietically expressed homeobox)
- GCAT (glycine C-acetyltransferase)
- OVGP1 (oviductal glycoprotein 1)
- GLCE (glucuronic acid epimerase)
- IFT54 (intraflagellar transport 54)
- PLEKHO2 (pleckstrin homology domain containing O2)
- HS1BP3 (HCLS1 binding protein 3)
- ARHGEF1 (Rho guanine nucleotide exchange factor 1)
- NCS1 (neuronal calcium sensor 1)
- F3 (coagulation factor III, tissue factor)
- PILRB (paired immunoglobin like type 2 receptor beta)
- FAM131A (family with sequence similarity 131 member A)
- SH3BGR (SH3 domain binding glutamate rich protein)
- ERF (ETS2 repressor factor)
- ZW10 (zw10 kinetochore protein)
- IRAK4 (interleukin 1 receptor associated kinase 4)
- KCTD7 (potassium channel tetramerization domain containing 7)
- CRELD1 (CRELD disulfide isomerase 1)
- PRICKLE3 (prickle planar cell polarity protein 3)
- MAP4K2 (mitogen-activated protein kinase kinase kinase kinase 2)
- PCOLCE (procollagen C-endopeptidase enhancer)
- FKBP10 (FKBP prolyl isomerase 10)
- CAMTA2 (calmodulin binding transcription activator 2)
- FURIN (furin, paired basic amino acid cleaving enzyme)
- PTPN9 (protein tyrosine phosphatase non-receptor type 9)
- PITPNM1 (phosphatidylinositol transfer protein membrane associated 1)
- RIN1 (Ras and Rab interactor 1)
- ST3GAL5 (ST3 beta-galactoside alpha-2,3-sialyltransferase 5)
- MYL12A (myosin light chain 12A)
- GID4 (GID complex subunit 4 homolog)
- AMPD2 (adenosine monophosphate deaminase 2)
- TMBIM1 (transmembrane BAX inhibitor motif containing 1)
- LOC257152
- MDN1 (midasin AAA ATPase 1)
- APH1B (aph-1B gamma-secretase subunit)
- ZNF107 (zinc finger protein 107)
- ITGA10 (integrin subunit alpha 10)
- CLDN15 (claudin 15)
- ARHGAP11A (Rho GTPase activating protein 11A)
- RBM23 (RNA binding motif protein 23)
- ZNF606 (zinc finger protein 606)
- TBL3 (transducin beta like 3)
- CMKLR2 (chemerin chemokine-like receptor 2)
- PTGER2 (prostaglandin E receptor 2)
- ZKSCAN3 (zinc finger with KRAB and SCAN domains 3)
- PRMT7 (protein arginine methyltransferase 7)
- DNAJA4 (DnaJ heat shock protein family (Hsp40) member A4)
- ATF7IP2 (activating transcription factor 7 interacting protein 2)
- AARSD1 (alanyl-tRNA synthetase domain containing 1)
- ACADSB (acyl-CoA dehydrogenase short/branched chain)
- IRF2 (interferon regulatory factor 2)
- IL33 (interleukin 33)
